# LRRC57

Organism: Homo sapiens
Source: Harmonizome dataset CM4AI KOLF21J CRISPRi Gene Perturbation Atlas
Set type: gene perturbation
Association: gene-gene perturbation associations by differential expression of gene A following perturbation of gene B
Measurement: gene expression by RNA-seq

leucine rich repeat containing 57.  (NCBI Entrez Gene Database, 255252)

Increased expression (319):
KLHL35, SCG2, SERPINA11, IGFL4, MUC6, PON1, PCDHB7, SERPINE3, AZGP1, CLEC19A, CABS1, CCL5, KCNJ4, KCNJ3, PDE7B, FAM180B, USP21, CDH9, KLHL34, LOX, FOXL1, GJA4, SIX1, TMPRSS11E, HRH1,
STKLD1, INHBC, ZC3H11A, MYO7A, DNAJC5B, EQTN, RFESD, BMP8B, CSMD3, OCSTAMP, LONRF2, MISP, B3GNT4, CYP26A1, ADH4, TRPC5OS, SP5, MYL7, ITIH4, PRDM8, GPAT2, SPAG6, STAP1, FABP12, TTLL8,
KCNE2, OLFM3, FABP2, LBP, GPR20, MYCT1, MYOM2, TGFB2, LYNX1, SPRR1B, SUSD4, RAPSN, F7, HCST, ZNF324, PLA2G10, CFAP144, AANAT, PNLIPRP1, POM121L2, MUSTN1, APOBEC3G, PRH1-TAS2R14, ABCA8, GATA6,
KL, WDR93, ASIC1, PABPC1L2B, SAMD11, SAMD15, YIPF7, USP6, OTOA, AGA-DT, CSP2, PRRT1B, C1orf202, LOC124902436, SPAAR, PVALEF, NPIPB2, ERFE, CFAP100, POU2AF3, LORICRIN, CRYZL2P-SEC16B, IRAG2, HIVEP3, ABHD15,
TNFRSF19, CCDC13, PCDHB10, TLE6, IFIT2, PRB3, MTNR1B, PCDHA2, SLC35D3, RBM34, TM6SF2, DNAI2, NKX3-1, TAS2R39, FCGR2A, SLC22A25, FAM178B, CELA2A, PIWIL3, SLC12A5, MC1R, BBS12, MIP, TLR5, PPIL6,
OR2A12, TACSTD2, SCRT2, CYP3A7, SUMO4, NR1I2, SYCP2, ALDH8A1, CLPSL1, IL11, CCDC183, MAPK15, ENTPD2, CCDC27, CLEC4D, TCF21, ZMYND15, SULT2B1, TEKT2, MAEL, ADGRF3, FGF16, SIGLEC16, PLD6, MT1M,
CRYBA1, ITGA10, FUT3, ANKS4B, DAND5, TRIM58, CMTM1, GAB3, CLIC5, INHA, FAM163B, OR56A1, CDHR5, GET4, ADGRA2, CTAGE9, ADAM7, CTF1, PLET1, SH2D4B, HHIP, OR9Q1, BAIAP2L2, PMP2, ACBD4,
NIPAL4, PCDHGB1, PDCL2, CCDC74B, APOL6, SGCA, SNAP91, TSSK1B, CNR2, ACTG2, C16orf54, KCNA3, PLA2G2A, LPO, GGN, NFE2, NPM2, PLA2G4B, BTBD18, FAM81B, ART1, SOST, HIGD1C, PTCH2, MZB1,
GOLGA8K, STOML3, SERPINB3, CEACAM21, CHP2, EPO, AKR7A3, TYMP, EIF3CL, PRPH2, KCNH3, SNTN, CHAD, TMEM86A, VWF, PPP1R36, TNMD, C1orf105, NKPD1, SLC25A34, AHSP, MMP12, ANXA9, AIF1, PIAS4,
STUM, MAP10, CYB5R1, APOBEC3D, RDH10, ST3GAL5, MTSS2, PRDX6, LYG2, ZNF354C, TIAL1, RITA1, BCAP29, SVBP, URGCP, MDC1, SIRT7, SSX2IP, TMEM278, VSTM2B, DSCC1, F3, LACC1, RPGRIP1, HTRA3,
ZNF599, CCDC24, SLC9B1, MMP21, NFIC, SP8, RND1, OLFML2B, SYNJ1, TUSC1, DHDH, DDX39B, DNAJC25, TRAK1, SH2B1, MIOS, PKD1L2, NUCB1, FGFBP3, HAAO, DVL3, ITGA2B, ITGA9, TMEM9, MAN2C1,
LASP1, LEFTY1, HPSE2, FOXO1, CYSTM1, SPRY3, QRSL1, HPF1, HINT2, HRK, JMY, ADAR, PTGES2, CACNG8, NR2C2AP, GPKOW, SLC25A33, RCN1, MOCS2, SHLD2, YTHDF2, CNNM2, NKIRAS2, NAA20, ZNF775,
ASAP3, TSPAN18, LINS1, TP53BP2, LGALSL, RRS1, SALL3, TATDN2, GRN, COL13A1, TTF1, P2RY1, CERCAM, UPK2, SERGEF, PPWD1, SUMO1, SEC14L1, STAT2

Decreased expression (135):
ARTN MMP2 PLEKHF2 GP6 SPOCK1 NFATC1 SLC25A48 FA2H TFAP2C SLC4A10 ARAF C2orf81 SMPD2 PHKG1 FAM107B PLXNB1 ZNF619 DNAJC5G NECAB2 NOS2 ACSM1 FGD3 LIPH C19orf38 C6orf52
ARHGAP30 RASSF9 ECSCR DGKQ MAFF PLIN4 ZNF408 FAM24B PMFBP1 ARL11 ICOSLG ALG10B HSH2D PTGR3 DOK1 LRRC51 FKBP2 RHBDL1 GARIN1B MAP6 PCP4 GPR146 ALKBH6 DCAF12L1 CBLN1
IRF2-DT NACAD TLR2 NICN1 ABI3 SEMA4C ORAI3 SUOX FTCD LMF2 HNRNPDL ZNF19 C19orf47 KDM1A MCRIP2 WDR82 NPIPB4 GSPT1 GTPBP8 LRP1B PTPRK EXOSC5 HAPLN3 PRTG TRIML2
TIMM8A HCFC1 NRBP2 PEX26 PHF21B SLC22A5 RNF32 SAPCD2 ACVR1B PGM2 ABCB7 ANXA7 NF1 PREX2 HIRA PARS2 ULK3 MCAT CCDC107 CUX1 TADA2B SLC4A4 PAH PDCD7 CRMP1
VMA12 C17orf67 BRD3 MTA1 FGD4 DOCK9 NUP88 PTPN6 FOXO4 SGSM2 LHFPL2 PRPS1 ATP6V1G1 SLC30A8 DDX6 ST13 KCNMB2 YIPF3 RIC1 KHDC1 KLHL29 BRAF DIDO1 LMLN OSGEPL1
GIN1 SIRT3 CAPN2 NUP153 PPP1R9A IPO11 BUB1 NUP58 UBR1 ING1
